# A549 DROXINOSTAT 10NM 24H

Organism: Homo sapiens
Source: Enrichr library Sciplex Drug Perturbation Signatures 2025
Set type: genes differentially expressed after treatment with a drug or compound
Resource: https://jaspar.elixir.no/

Up-regulated or higher (499):
MSH3, TPM3, ARMH3, SLC7A11, HSP90AA1, CCT3, MRC2, HNRNPD, RPAIN, RAD18, SSH2, IPO7, NDUFB1, CEP128, HNF1A, CDC42BPB, ARL6IP1, TMOD3, HNRNPUL1, PTGES2, STRN3, ATP5MC1, DNAJC3, CHAF1A, FNBP1L,
GCLM, DHFR, NAP1L4, EIF4B, LGR4, ABCC2, TCF12, FANCL, ZNRF3, NDFIP1, POLE, RAPGEF1, PTPN4, GINS1, GREB1L, CPNE3, LMBR1, ARID3A, BMPR2, PRC1, CMIP, CYP24A1, RALGPS2, HACL2, PARD3,
ACACA, XRCC4, PPP2R2C, PSMD12, RFWD3, HEATR6, GART, SMYD3, CALM1, CDR2, GCLC, KIF4A, PTGES3, ACAP2, KLHDC10, CAMK2D, COMMD7, NCAPD3, SEMA3C, TMEM192, MRPL20, CENPP, NAMPT, IPO9, KIF11,
UTP20, TPI1, CCT5, EIF2AK2, KIF16B, ANP32B, EXOC4, CAMKK2, KRT81, NEDD4L, TIMM17B, VCP, NCOA6, ID3, ATAD5, COL5A2, PTPN13, DIS3L, EMP2, POLG2, CEP350, RBM15, UBE3A, SRC, NSD2,
SNAPC3, PCDH9, RBM20, ALPK1, PAXBP1, PUM3, MGST1, TFCP2, MMS22L, LNPEP, ALDH3A1, HMGB1, CHN1, RFX3, EIF3H, TIAM2, BRCA1, MEGF9, MRPS27, PARP9, GALNT2, DCUN1D4, FKBP5, RSRC1, CCDC150,
PLCH1, EIF5AL1, NUP107, STX18, DHX15, SCFD2, CEP112, GLI2, RPS2, ZBTB35, FARS2, DHCR24, KANSL1, CCDC57, RNF115, UBE2G1, KRT18, RPL30, MAP7, IDE, POC5, SKIL, CBX5, GAPDH, AKR1C3,
PTBP1, SLMAP, EPB41L1, MBD5, SUZ12, ST3GAL5, IGF1R, GLIS3, TACC1, POLR3B, REL, MBD4, CUL5, LRIG1, SPAST, LARGE1, PPP1R10, LRPAP1, SUMF1, ATF7, RNF168, ERBIN, RPAP3, PPP2R2A, ZZZ3,
PLPP1, PRKRIP1, CENPF, PRR11, KNL1, NASP, NCAPG2, POLA1, SRPK2, FAM120A, DBF4B, U2SURP, HMMR, IER5L, DLG1, UGGT1, FIGN, USP8, NUSAP1, MPP3, SMARCA4, ST8SIA4, SYNM, CHD6, GPC1,
NAA25, SLX4IP, GPSM2, MYLK, SNX6, ZNF367, PDIA3, POLR2B, NEO1, XRCC3, NCOA2, ITFG1, GLMN, TLN1, CLPX, SPIDR, PSMD1, GRSF1, ABCG2, GPHN, DCAKD, KCNN4, ARAP1, OGA, METTL16,
MECR, CSGALNACT1, CHSY1, HACD3, KAT6A, DNAJC13, AKR1B10, NOVA1, KIF2C, ARIH1, DIAPH1, CCND3, POLK, CERS6, TNPO2, PCLAF, NRCAM, RBMS1, ARID4B, AGFG1, IFT54, CDK6, SEC31A, ARHGAP32, MGME1,
SLC38A6, LCMT1, NDUFAB1, STIL, TAF1, DMXL2, TRIM66, NCOA3, ASPM, LANCL1, ZNF638, DCAF1, FADS2, TDRD3, CACNA2D1, ASF1B, TOPBP1, SAMM50, CDC25C, GALNT15, SENP5, IPMK, PRRC2C, NCAPD2, PPP1R12A,
ATG7, AUTS2, MTBP, RAB10, BABAM2, KPNB1, SIPA1L3, ARHGAP11B, ADIPOR2, LMO7, TSEN2, MCFD2, PBK, TAF15, SRRM1, ITFG2, DSPP, AP2S1, GPATCH4, LRPPRC, ABL1, PRKDC, LIN28B, IREB2, SLC39A11,
DDX18, SRPK1, PHC3, SMCHD1, RAB8B, IGBP1, UEVLD, SLC35F3, ANXA1, ZFAND5, XYLB, OCRL, TMPO, SEPTIN9, PGAP2, BIRC6, LMNB1, SNRNP70, ST6GAL2, ITPRIPL2, ACOT9, MPG, MIB1, CENPE, PPA1,
HILPDA, AOPEP, RRP7A, MAPK10, SMARCC1, SLCO3A1, LPIN2, PKM, KTN1, KMT2D, WDHD1, EIF3I, RPL12, FAM222B, TXNRD1, GPC6, LMAN2, SCAF11, USP32, AFF4, ALCAM, DOCK10, CDKAL1, KIF23, MARK2,
TM4SF1, INVS, EZH2, TMCC1, KLF6, CNOT1, SOS1, NEDD9, XRN2, CLYBL, TBC1D5, GPBP1, KIF5B, KCMF1, YWHAE, GULP1, NCOR2, EPN1, NSD1, MAD1L1, EIF4G1, SAMD4B, PDE4D, CDC42SE2, RC3H1,
VWA8, S100A4, NBAS, ELP4, NHERF1, SLC71A2, RBL1, NCLN, NAT8, UBB, MFHAS1, NDUFS8, CSNK1G3, MIS18BP1, HNRNPC, OSBPL1A, KIF18B, PEG10, TUBA1B, CAPZB, FAU, CTDSPL2, RNPEP, PI4KA, TGIF1,
EIF4G3, NEBL, LRRFIP1, TCERG1, NUCKS1, CRYBG3, CTCF, MARCHF5, MAP3K2, UBL4A, CHCHD3, ELOVL6, XXYLT1, TRAPPC12, SEC62, MRPL41, MTREX, ZNF75A, CNTLN, TRMU, ANXA4, CCDC88A, PON2, ATAD2, RALA,
DUSP16, VPS45, PPP3CA, NIN, MYOF, GABPB1, COX6B1, NFE2L1, GRB2, FBXO34, HSPBP1, ADD2, XPO1, LIMCH1, BRIP1, CPSF6, RAB33B, FANCC, GHITM, NOP56, HECTD1, RDH11, SLC19A1, OPN3, VPS41,
GMEB1, PRDX5, MYO10, SH3D19, SDHC, DHX37, AP2B1, NOLC1, NOC3L, NUP155, DICER1, KLF5, IDH1, OS9, KYNU, DENND5B, MTA3, PPP5C, MYCBP2, SLC10A7, WEE1, ZNF800, MACF1, MKI67, DBT,
MAML3, LARP1, CEP83, CTSB, NRP1, GIGYF2, CHD4, ITPA, PDE4B, MYO19, APBA2, UBTF, C2CD3, ZNF326, SDK2, MCCC2, TJP1, RPL14, ANP32A, FTL, AKAP10, GNPTAB, CUL2, PHF20

Down-regulated or lower (500):
PTPRF, MMP7, ARHGAP26, LRP10, VMP1, TOP3A, RORA, CANX, KDELR1, NECTIN2, ACTR3, TLE1, SH3KBP1, GALNT10, NFE2L2, PATJ, RBM39, WASF2, SOX9, ZC3H3, RDH10, EPHX1, PLAUR, FBXL17, ARF4,
PDXDC1, PICALM, PTPRJ, FSTL4, TTC28, RPS11, RPS16, MMAB, ATXN10, PPA2, RBM6, STAT3, ANKRD44, SMIM44, ITSN1, CDC27, ABHD2, AHI1, ROBO1, P4HB, SLC39A14, FOSL1, BNC2, FBH1, SRGAP1,
ARHGEF28, HIP1, PDS5A, RPL38, FN1, SERPINE1, ADAMTS10, SLC20A2, MTHFD1L, GIT2, FAM107B, LRMDA, NEDD4, HOOK3, PRPSAP2, PRICKLE2, CST3, UBR5, LYPLA1, PNISR, XPR1, ATP6V0E1, JADE1, NRG1, SFTPA2,
HIBADH, SEZ6L2, CDK8, SON, USP36, CALR, TNRC6A, NCEH1, ITGB4, CCNI, CLASRP, DGKD, RHPN2, CHKA, SLC12A2, MGLL, RPL3, INPP4B, BMPR1A, RAB22A, TFPI, MTDH, IFT81, PTEN, UBE2B,
RRBP1, TAOK3, PLEKHH2, FOXP1, BSG, FZR1, PTPRK, R3HDM1, FRY, RALGAPA2, CPNE8, GPATCH8, VPS72, WWOX, CHD7, ZC3H7B, APRT, UBR1, CEP170, GPCPD1, CACNA1D, ERC2, MAP2K5, CAVIN1, PGK1,
FCHSD2, ETNK1, SRRM2, KDM6A, ANKS1A, MUC5AC, NSD3, CASC3, NINL, RNF145, HSP90AB1, CTSD, SLC22A3, TMTC3, MTCL1, MAPK8, RABEP1, GRAMD1B, TPD52, NHSL1, PGRMC2, CD44, NOSTRIN, PRG2, THSD4,
CD63, FLOT2, OLA1, CNNM1, MAPK9, RPL27A, SMOX, NEK7, CDK12, ABCC4, ZFP36L1, SERINC5, POM121, SESTD1, MYADM, AKAP12, FNDC3B, CREBBP, IGFBP4, TMEM156, LIPH, PRKCA, DNAH14, FGG, PDLIM1,
N4BP2L2, HM13, TUBB, UBE2D2, IGF2BP2, AAGAB, ZSWIM7, PLOD2, SLC25A12, RBM3, CPEB2, LPP, TANC1, NRDC, SIK3, HSPA8, CAPN2, FLNB, UBC, MIA2, WDFY3, ITGB1, SMC6, SVIL, PRTG,
TOM1L1, UBE3C, TRIO, ZKSCAN1, SPTAN1, PERP, TNRC6B, CBR4, CPT1A, DNAAF9, SMIM14, CYRIB, ILKAP, USP53, CAPNS1, SPINT2, HIPK2, FAM177A1, ABCC3, THSD7A, DOCK9, MRPS18B, GABRB3, MPRIP, KIF21A,
ADCY9, DNAJC5, UNC13B, VCL, MLEC, GMDS, PUM1, SMOC1, MAP4K3, LRBA, PECR, SDCCAG8, PLA2G4A, TKT, TSG101, SIL1, AKR1B1, INO80, AVEN, BCAS3, BICD2, LITAF, PUS7, AGR2, SQSTM1,
RPL27, PTGR1, HDGFL3, TSKU, SKA2, COPA, LARP4, PACS1, XRN1, HMGCS1, RPS3, DIAPH2, CNTNAP3B, SYT1, NQO1, CNIH1, YIPF4, PTGS2, ABLIM1, AKT3, CCSER2, ESYT2, FAF2, YWHAZ, CLIP1,
PIGF, NFX1, RAP1GAP2, SYAP1, DUSP4, ECPAS, COP1, CP, UBE2L3, DROSHA, SLTM, COL4A5, RAP1B, PDE7B, WDR72, TANC2, FAM193A, UBA52, RARRES1, CDC123, RBPMS, ACIN1, USP48, SLC4A4, PITPNA,
SLC22A23, VPS13C, BMPR1B, TRA2B, LAMB1, HDAC8, SLC4A7, CA12, S100A6, DYNC1H1, MUC5B, GNPDA1, REPS1, THRB, CRIM1, SMAD3, VPS13D, EIF4G2, DCAF6, STK39, GATAD1, COL4A3, RBM14-RBM4, KIF13A, LDLRAD4,
CAMKMT, OPHN1, ZFAND3, ATP1B1, MYO1D, LRP6, TPM1, ANAPC16, SMG5, USP15, PXDN, SCD, FBXL20, ASH1L, NCOA1, FAM168A, NPLOC4, CYB5B, TTC3, ABL2, FLNA, PMEPA1, RPL15, TIMP1, SPTBN1,
CDC42BPA, PLD3, PCDHB16, GPRIN3, CCNT1, NR2F2, HERC1, PGRMC1, ALDH1A1, BRD7, GALM, TNFSF15, LMTK2, HDLBP, SUCLG2, RNF13, PER2, SKP1, SLC25A21, DOCK5, SH3RF1, NAA35, ZCCHC10, MLPH, CSTPP1,
RRAS2, FTO, BRD10, RASA2, SYTL2, PAQR5, GATAD2B, TUBD1, CD81, EXT1, TMC5, LPGAT1, JUP, FXYD5, JMJD1C, LDLRAD3, ANK3, GTF2F2, LEPROT, LRRFIP2, CHLSN, SHANK2, EML4, GPR107, ITGA3,
RPL37, RPL7A, SEC11A, RPL31, DST, TRIP12, UGDH, VASP, ATP2A2, PPP1R13B, TM4SF20, FGA, RACK1, RNF38, MTUS1, RPS6, RILPL1, NR3C1, TMEM245, MED13, RAB1A, AVPI1, SEC24B, FCGBP, RRP1B,
PEAK1, GDE1, DNAJC7, RHOBTB1, BTBD7, PSPH, GLG1, RPL35, FHIT, MITF, RAPH1, TSC22D2, RNF19A, DHX29, PROC, BHLHE40, CLIP2, GLS2, CYSTM1, LRRK2, VTI1A, KIF13B, BCAR3, DSTN, GOLGA4,
STAU1, RPH3AL, IMMP2L, GPX2, PTPRM, CALD1, WWTR1, CNTN1, HGSNAT, GCC2, ARHGEF2, AHNAK2, ZCCHC7, ARID2, SLC3A2, CNIH4, EZR, GOLM1, AFG3L2, SPAG9, ATP1A4, TAF2, BCL2L1, ASPH, TNRC18,
GNE, ZNF652, EPS15, TANK, ZMYM2, SLC38A2, EDN1, TNFRSF10B, STK24, DENND1A, WDR35, ALDH3B1, CAMK1D, DSTYK, MDM4, PAFAH1B1, CLTC, P3H4, ANKRD27, ATP5MC2, CLU, EEF2, PLCB4, NIBAN2, KCNT2
